# Lapatinib ditosylate_SW480

Organism: Homo sapiens
Source: Harmonizome dataset Tahoe Therapeutics Tahoe 100M Perturbation Atlas
Set type: drug perturbation
Association: gene-drug perturbation associations by differential expression of gene following drug perturbation
Measurement: gene expression by RNA-seq

Lapatinib ditosylate perturbation in SW480 cell line (Tahoe Therapeutics)

Increased expression (100):
- INTS6 (integrator complex subunit 6)
- RPS12 (ribosomal protein S12)
- HSPA8 (heat shock protein family A (Hsp70) member 8)
- RPL26 (ribosomal protein L26)
- RPL37A (ribosomal protein L37a)
- ROBO2 (roundabout guidance receptor 2)
- HDAC4 (histone deacetylase 4)
- MT2A (metallothionein 2A)
- WWOX (WW domain containing oxidoreductase)
- SMAD3 (SMAD family member 3)
- RPS3 (ribosomal protein S3)
- HIVEP2 (HIVEP zinc finger 2)
- ASPH (aspartate beta-hydroxylase)
- CHST11 (carbohydrate sulfotransferase 11)
- SAMD4A (sterile alpha motif domain containing 4A)
- PLEC (plectin)
- SYT1 (synaptotagmin 1)
- RPS8 (ribosomal protein S8)
- RPS2 (ribosomal protein S2)
- NKD1 (NKD inhibitor of Wnt signaling pathway 1)
- TNS3 (tensin 3)
- GALNT18 (polypeptide N-acetylgalactosaminyltransferase 18)
- IMMP2L (inner mitochondrial membrane peptidase subunit 2)
- EGR1 (early growth response 1)
- BACE2 (beta-secretase 2)
- NCEH1 (neutral cholesterol ester hydrolase 1)
- SPTAN1 (spectrin alpha, non-erythrocytic 1)
- DOCK4 (dedicator of cytokinesis 4)
- TBC1D8 (TBC1 domain family member 8)
- EXOC4 (exocyst complex component 4)
- RPL13A (ribosomal protein L13a)
- EFNB2 (ephrin B2)
- EEF1A1 (eukaryotic translation elongation factor 1 alpha 1)
- ZSWIM6 (zinc finger SWIM-type containing 6)
- FAT1 (FAT atypical cadherin 1)
- IGF2 (insulin like growth factor 2)
- MSN (moesin)
- SFPQ (splicing factor proline and glutamine rich)
- SPATA13 (spermatogenesis associated 13)
- SLC2A1 (solute carrier family 2 member 1)
- APLP2 (amyloid beta precursor like protein 2)
- MCC (MCC regulator of Wnt signaling pathway)
- MYO1E (myosin IE)
- RPS17 (ribosomal protein S17)
- POTEF (POTE ankyrin domain family member F)
- ABTB2 (ankyrin repeat and BTB domain containing 2)
- MAD1L1 (mitotic arrest deficient 1 like 1)
- ITGA3 (integrin subunit alpha 3)
- MAN1A1 (mannosidase alpha class 1A member 1)
- CTSB (cathepsin B)
- ITGA2 (integrin subunit alpha 2)
- SIK3 (SIK family kinase 3)
- COBL (cordon-bleu WH2 repeat protein)
- SEPTIN9 (septin 9)
- TUBB4B (tubulin beta 4B class IVb)
- RPL6 (ribosomal protein L6)
- FLNA (filamin A)
- PDLIM5 (PDZ and LIM domain 5)
- SLC12A2 (solute carrier family 12 member 2)
- CDHR3 (cadherin related family member 3)
- EGFR (epidermal growth factor receptor)
- NOP56 (NOP56 ribonucleoprotein)
- MPRIP (myosin phosphatase Rho interacting protein)
- CLSTN2 (calsyntenin 2)
- YAP1 (Yes1 associated transcriptional regulator)
- ATXN7L1 (ataxin 7 like 1)
- RFX3 (regulatory factor X3)
- HUWE1 (HECT, UBA and WWE domain containing E3 ubiquitin protein ligase 1)
- GLI3 (GLI family zinc finger 3)
- MBNL2 (muscleblind like splicing regulator 2)
- RAD51B (RAD51 paralog B)
- AFF1 (ALF transcription elongation factor 1)
- SLC38A2 (solute carrier family 38 member 2)
- TRAPPC9 (trafficking protein particle complex subunit 9)
- EEF1G (eukaryotic translation elongation factor 1 gamma)
- ASAP1 (ArfGAP with SH3 domain, ankyrin repeat and PH domain 1)
- DNAJC5 (DnaJ heat shock protein family (Hsp40) member C5)
- RPL35A (ribosomal protein L35a)
- AFAP1L2 (actin filament associated protein 1 like 2)
- SLC16A3 (solute carrier family 16 member 3)
- TIMP2 (TIMP metallopeptidase inhibitor 2)
- RPS29 (ribosomal protein S29)
- TIAM1 (TIAM Rac1 associated GEF 1)
- ARL15 (ARF like GTPase 15)
- NABP1 (nucleic acid binding protein 1)
- SIPA1L1 (signal induced proliferation associated 1 like 1)
- RPS7 (ribosomal protein S7)
- RCC1 (regulator of chromosome condensation 1)
- RPL9 (ribosomal protein L9)
- BMP5 (bone morphogenetic protein 5)
- SEMA4A (semaphorin 4A)
- ERN1 (endoplasmic reticulum to nucleus signaling 1)
- NTSR1 (neurotensin receptor 1)
- RABGEF1 (RAB guanine nucleotide exchange factor 1)
- CD44 (CD44 molecule (IN blood group))
- BCL2L1 (BCL2 like 1)
- LARGE1 (LARGE xylosyl- and glucuronyltransferase 1)
- EPHB2 (EPH receptor B2)
- PPARD (peroxisome proliferator activated receptor delta)
- ARHGAP23 (Rho GTPase activating protein 23)

Decreased expression (100):
PTMA HSP90B1 KRT18 RPS6 TMSB10 AKAP12 NPM1 HSPA5 PGK1 ESYT2 PPFIBP1 TOP2A P4HA1 RBM39 BIRC6 GOLGA4 H1-0 AHNAK HSPD1 OXR1 ANLN PABPC1 KDM3A MORF4L2 RPLP1
GAPDH ZNF292 RPS24 HSP90AB1 CANX YWHAZ JMJD1C THOC2 DIAPH3 DLG1 GARS1 PERP OGA ARID4B VIM NF1 GLG1 TAF1D KPNB1 PDGFA KMT2E AP3B1 MATR3 SLC25A36 RAD21
ZMYM2 LUC7L3 NIPBL ARL6IP1 KMT2C XPO1 RPLP0 ITGA6 USP34 ANXA2 PAN3 COG5 CDKAL1 KRT8 NUCKS1 TPM4 TMSB4X ZMYND8 RPS4X ERRFI1 PIK3C2A IARS1 TMEM41B SMC4 SETD5
UBA6 ARFGEF2 RAB6A S100A6 GNAS NPEPPS DDX17 SBF2 FYN BRWD3 TPI1 CENPF MIS18BP1 STAG2 CBX3 SEMA3A RBM25 TRA2A CTNNA1 NIPSNAP2 RPL32 USP3 NCOR1 TPX2 NKTR
